GSK2606414
Homo sapiens, Enrichr library Proteomics Drug Atlas 2023

Set type: proteins whose abundance changes after treatment with a compound
Resource: https://www.nature.com/articles/s41587-022-01539-0

Up-regulated or higher (146):
- SIPA1L2 (signal induced proliferation associated 1 like 2)
- SLC7A1 (solute carrier family 7 member 1)
- SESN1 (sestrin 1)
- TINAGL1 (tubulointerstitial nephritis antigen like 1)
- SRF (serum response factor)
- KLK6 (kallikrein related peptidase 6)
- FHL2 (four and a half LIM domains 2)
- SLC7A5 (solute carrier family 7 member 5)
- KCNN4 (potassium calcium-activated channel subfamily N member 4)
- LCP1 (lymphocyte cytosolic protein 1)
- BOK (BCL2 family apoptosis regulator BOK)
- FLYWCH1 (FLYWCH-type zinc finger 1)
- PAH (phenylalanine hydroxylase)
- PVR (PVR cell adhesion molecule)
- SERPINB8 (serpin family B member 8)
- MUC16 (mucin 16, cell surface associated)
- LRRC8D (leucine rich repeat containing 8 VRAC subunit D)
- IBTK (inhibitor of Bruton tyrosine kinase)
- ZNF672 (zinc finger protein 672)
- JUNB (JunB proto-oncogene, AP-1 transcription factor subunit)
- LRRC8B (leucine rich repeat containing 8 VRAC subunit B)
- MYH6 (myosin heavy chain 6)
- GPT2 (glutamic--pyruvic transaminase 2)
- BCL9L (BCL9 like)
- PLEC (plectin)
- PLIN2 (perilipin 2)
- MTSS1 (MTSS I-BAR domain containing 1)
- ARHGEF2 (Rho/Rac guanine nucleotide exchange factor 2)
- SLC6A9 (solute carrier family 6 member 9)
- LAMB3 (laminin subunit beta 3)
- FLNA (filamin A)
- SLC43A2 (solute carrier family 43 member 2)
- TNFRSF10B (TNF receptor superfamily member 10b)
- FAM241A (family with sequence similarity 241 member A)
- HOXB9 (homeobox B9)
- DUSP4 (dual specificity phosphatase 4)
- PLEKHG1 (pleckstrin homology and RhoGEF domain containing G1)
- CCDC174 (coiled-coil domain containing 174)
- TNFRSF6B (TNF receptor superfamily member 6b)
- NCOR1 (nuclear receptor corepressor 1)
- PSAT1 (phosphoserine aminotransferase 1)
- RHBDD1 (rhomboid domain containing 1)
- SERPINE1 (serpin family E member 1)
- TMEM41B (transmembrane protein 41B)
- RNASE4 (ribonuclease A family member 4)
- MICAL2 (microtubule associated monooxygenase, calponin and LIM domain containing 2)
- PCK2 (phosphoenolpyruvate carboxykinase 2, mitochondrial)
- FAM110C (family with sequence similarity 110 member C)
- SEL1L3 (SEL1L family member 3)
- CCPG1 (cell cycle progression 1)
- LTBP3 (latent transforming growth factor beta binding protein 3)
- MAFF (MAF bZIP transcription factor F)
- CDCP1 (CUB domain containing protein 1)
- CD55 (CD55 molecule (Cromer blood group))
- NIT1 (nitrilase 1)
- PIGL (phosphatidylinositol glycan anchor biosynthesis class L)
- MT1X (metallothionein 1X)
- MYH4 (myosin heavy chain 4)
- ZC3HAV1 (zinc finger CCCH-type containing, antiviral 1)
- SH3KBP1 (SH3 domain containing kinase binding protein 1)
- SLC39A14 (solute carrier family 39 member 14)
- MT2A (metallothionein 2A)
- CLGN (calmegin)
- SLC11A2 (solute carrier family 11 member 2)
- DUSP5 (dual specificity phosphatase 5)
- PDE2A (phosphodiesterase 2A)
- LRATD2 (LRAT domain containing 2)
- ATF6 (activating transcription factor 6)
- ZNF561 (zinc finger protein 561)
- SDC4 (syndecan 4)
- QSOX1 (quiescin sulfhydryl oxidase 1)
- SLC7A11 (solute carrier family 7 member 11)
- CD40 (CD40 molecule)
- KLF4 (KLF transcription factor 4)
- DEDD2 (death effector domain containing 2)
- CALB2 (calbindin 2)
- ABCC10 (ATP binding cassette subfamily C member 10)
- IGFBP6 (insulin like growth factor binding protein 6)
- ENTPD6 (ectonucleoside triphosphate diphosphohydrolase 6)
- TASP1 (taspase 1)
- AGPAT4 (1-acylglycerol-3-phosphate O-acyltransferase 4)
- CLIC4 (CLIC family member 4)
- HAX1 (HCLS1 associated protein X-1)
- PLAU (plasminogen activator, urokinase)
- ALPK1 (alpha kinase 1)
- HINT2 (histidine triad nucleotide binding protein 2)
- TPM4 (tropomyosin 4)
- ASNS (asparagine synthetase (glutamine-hydrolyzing))
- SLFN5 (schlafen family member 5)
- BCAR3 (BCAR3 adaptor protein, NSP family member)
- FOSL1 (FOS like 1, AP-1 transcription factor subunit)
- TCEANC2 (transcription elongation factor A N-terminal and central domain containing 2)
- LAMC2 (laminin subunit gamma 2)
- PYGM (glycogen phosphorylase, muscle associated)
- GPRC5A (G protein-coupled receptor class C group 5 member A)
- SGMS1 (sphingomyelin synthase 1)
- UPP1 (uridine phosphorylase 1)
- KIAA1191 (KIAA1191)
- SLC1A4 (solute carrier family 1 member 4)
- F5 (coagulation factor V)
- SERPING1 (serpin family G member 1)
- PKHD1L1 (PKHD1 like 1)
- SRD5A3 (steroid 5 alpha-reductase 3)
- GTPBP2 (GTP binding protein 2)
- DDIT4 (DNA damage inducible transcript 4)
- SLC38A1 (solute carrier family 38 member 1)
- KDSR (3-ketodihydrosphingosine reductase)
- MOCOS (molybdenum cofactor sulfurase)
- RAB40C (RAB40C, member RAS oncogene family)
- ABHD5 (abhydrolase domain containing 5, lysophosphatidic acid acyltransferase)
- VAMP4 (vesicle associated membrane protein 4)
- BCL2L12 (BCL2 like 12)
- AXL (AXL receptor tyrosine kinase)
- SESN2 (sestrin 2)
- SPRY4 (sprouty RTK signaling antagonist 4)
- ARHGEF28 (Rho guanine nucleotide exchange factor 28)
- NIBAN1 (niban apoptosis regulator 1)
- ACSS2 (acyl-CoA synthetase short chain family member 2)
- GDF15 (growth differentiation factor 15)
- ERRFI1 (ERBB receptor feedback inhibitor 1)
- S100A14 (S100 calcium binding protein A14)
- SEPHS2 (selenophosphate synthetase 2)
- ALG12 (ALG12 alpha-1,6-mannosyltransferase)
- NRP1 (neuropilin 1)
- SLC20A1 (solute carrier family 20 member 1)
- RBCK1 (RANBP2-type and C3HC4-type zinc finger containing 1)
- CCN2 (cellular communication network factor 2)
- PLAUR (plasminogen activator, urokinase receptor)
- RIOK3 (RIO kinase 3)
- SKIL (SKI like proto-oncogene)
- ADGRG1 (adhesion G protein-coupled receptor G1)
- SDSL (serine dehydratase like)
- TACC2 (transforming acidic coiled-coil containing protein 2)
- ITGA3 (integrin subunit alpha 3)
- CHAC1 (ChaC glutathione specific gamma-glutamylcyclotransferase 1)
- PPARD (peroxisome proliferator activated receptor delta)
- R3HDM4 (R3H domain containing 4)
- ERN1 (endoplasmic reticulum to nucleus signaling 1)
- IFRD1 (interferon related developmental regulator 1)
- NCKAP1L (NCK associated protein 1 like)
- CEBPB (CCAAT enhancer binding protein beta)
- GPCPD1 (glycerophosphocholine phosphodiesterase 1)
- PYGB (glycogen phosphorylase B)
- THSD4 (thrombospondin type 1 domain containing 4)
- TUBE1 (tubulin epsilon 1)
- RFFL (ring finger and FYVE like domain containing E3 ubiquitin protein ligase)

Down-regulated or lower (145):
- HMGCR (3-hydroxy-3-methylglutaryl-CoA reductase)
- RESF1 (retroelement silencing factor 1)
- TOB1 (transducer of ERBB2, 1)
- EGFL7 (EGF like domain multiple 7)
- LAPTM4A (lysosomal protein transmembrane 4 alpha)
- PIP (prolactin induced protein)
- SHCBP1 (SHC binding and spindle associated 1)
- AZGP1 (alpha-2-glycoprotein 1, zinc-binding)
- NOTCH3 (notch receptor 3)
- HSH2D (hematopoietic SH2 domain containing)
- FAM20C (FAM20C golgi associated secretory pathway kinase)
- GALNT5 (polypeptide N-acetylgalactosaminyltransferase 5)
- PHLPP1 (PH domain and leucine rich repeat protein phosphatase 1)
- BUB1 (BUB1 mitotic checkpoint serine/threonine kinase)
- NEK6 (NIMA related kinase 6)
- CDC25B (cell division cycle 25B)
- FBXO31 (F-box protein 31)
- MAPK14 (mitogen-activated protein kinase 14)
- IP6K2 (inositol hexakisphosphate kinase 2)
- ANLN (anillin, actin binding protein)
- TIPE1 (TNF alpha induced protein 8 like 1)
- SEC14L1 (SEC14 like lipid binding 1)
- PCLAF (PCNA clamp associated factor)
- CERCAM (cerebral endothelial cell adhesion molecule)
- SMAD1 (SMAD family member 1)
- OTUB2 (OTU deubiquitinase, ubiquitin aldehyde binding 2)
- NFAT5 (nuclear factor of activated T cells 5)
- MYH7 (myosin heavy chain 7)
- PTGS1 (prostaglandin-endoperoxide synthase 1)
- KCNAB2 (potassium voltage-gated channel subfamily A regulatory beta subunit 2)
- HYLS1 (HYLS1 centriolar and ciliogenesis associated)
- NFKBIA (NFKB inhibitor alpha)
- DEPDC7 (DEP domain containing 7)
- ZNHIT1 (zinc finger HIT-type containing 1)
- KIF20A (kinesin family member 20A)
- YAF2 (YY1 associated factor 2)
- TMEM205 (transmembrane protein 205)
- ARL15 (ARF like GTPase 15)
- CCN3 (cellular communication network factor 3)
- TYMS (thymidylate synthetase)
- LTBP1 (latent transforming growth factor beta binding protein 1)
- SOX4 (SRY-box transcription factor 4)
- RAD54B (RAD54 homolog B)
- PARPBP (PARP1 binding protein)
- REEP1 (receptor accessory protein 1)
- TCF7L2 (transcription factor 7 like 2)
- TRIB1 (tribbles pseudokinase 1)
- CDK6 (cyclin dependent kinase 6)
- TNIP2 (TNFAIP3 interacting protein 2)
- GPATCH3 (G-patch domain containing 3)
- FAM111B (FAM111 trypsin like peptidase B)
- ZRANB1 (zinc finger RANBP2-type containing 1)
- CEP55 (centrosomal protein 55)
- ASPM (assembly factor for spindle microtubules)
- CA8 (carbonic anhydrase 8 (inactive))
- PTTG1 (PTTG1 regulator of sister chromatid separation, securin)
- FCHO1 (FCH and mu domain containing endocytic adaptor 1)
- PLK1 (polo like kinase 1)
- RASSF2 (Ras association domain family member 2)
- XIRP1 (xin actin binding repeat containing 1)
- CCNF (cyclin F)
- COBL (cordon-bleu WH2 repeat protein)
- IFIT1 (interferon induced protein with tetratricopeptide repeats 1)
- TK1 (thymidine kinase 1)
- KITLG (KIT ligand)
- RETREG1 (reticulophagy regulator 1)
- ARID5B (AT-rich interaction domain 5B)
- SELENOW (selenoprotein W)
- HOXB7 (homeobox B7)
- NEK4 (NIMA related kinase 4)
- SUFU (SUFU negative regulator of hedgehog signaling)
- PPP2R3A (protein phosphatase 2 regulatory subunit B''alpha)
- DNAJB5 (DnaJ heat shock protein family (Hsp40) member B5)
- AURKA (aurora kinase A)
- SEPTIN3 (septin 3)
- RNF141 (ring finger protein 141)
- ALPK3 (alpha kinase 3)
- SKP2 (S-phase kinase associated protein 2)
- MTUS1 (microtubule associated scaffold protein 1)
- SCD (stearoyl-CoA desaturase)
- HSPA1L (heat shock protein family A (Hsp70) member 1 like)
- PRAME (PRAME nuclear receptor transcriptional regulator)
- MERTK (MER proto-oncogene, tyrosine kinase)
- TYRO3 (TYRO3 protein tyrosine kinase)
- APBB1 (amyloid beta precursor protein binding family B member 1)
- CCNB1 (cyclin B1)
- GNAI1 (G protein subunit alpha i1)
- KCTD2 (potassium channel tetramerization domain containing 2)
- CBX2 (chromobox 2)
- TCTN3 (tectonic family member 3)
- DLGAP5 (DLG associated protein 5)
- ASIC1 (acid sensing ion channel subunit 1)
- HMGCS1 (3-hydroxy-3-methylglutaryl-CoA synthase 1)
- ANO8 (anoctamin 8)
- JUN (Jun proto-oncogene, AP-1 transcription factor subunit)
- TRIM5 (tripartite motif containing 5)
- TGFB1I1 (transforming growth factor beta 1 induced transcript 1)
- ARL6IP1 (ARL6 interacting reticulophagy regulator 1)
- ALG13 (ALG13 UDP-N-acetylglucosaminyltransferase subunit)
- MSLN (mesothelin)
- RASGRP2 (RAS guanyl releasing protein 2)
- JPH1 (junctophilin 1)
- BAIAP2 (BAR/IMD domain containing adaptor protein 2)
- PRXL2C (peroxiredoxin like 2C)
- CDC123 (cell division cycle 123)
- ASF1B (anti-silencing function 1B histone chaperone)
- VIM (vimentin)
- HSPA2 (heat shock protein family A (Hsp70) member 2)
- PCSK6 (proprotein convertase subtilisin/kexin type 6)
- FAIM (Fas apoptotic inhibitory molecule)
- PCSK9 (proprotein convertase subtilisin/kexin type 9)
- SAPCD2 (suppressor APC domain containing 2)
- SPAG5 (sperm associated antigen 5)
- KLHL21 (kelch like family member 21)
- NFKBIE (NFKB inhibitor epsilon)
- FAT1 (FAT atypical cadherin 1)
- G2E3 (G2/M-phase specific E3 ubiquitin protein ligase)
- TFAP2E (transcription factor AP-2 epsilon)
- PRSS23 (serine protease 23)
- ADGRF1 (adhesion G protein-coupled receptor F1)
- PRELID1 (PRELI domain containing 1)
- SACK1D (scaffolding CK1 anchoring protein D)
- SQLE (squalene epoxidase)
- CTDSPL2 (CTD small phosphatase like 2)
- CYP1A1 (cytochrome P450 family 1 subfamily A member 1)
- PRR11 (proline rich 11)
- TTK (TTK protein kinase)
- DNAJC6 (DnaJ heat shock protein family (Hsp40) member C6)
- ANKRD10 (ankyrin repeat domain 10)
- CIAO3 (cytosolic iron-sulfur assembly component 3)
- PRKX (protein kinase cAMP-dependent X-linked catalytic subunit)
- STEAP3 (STEAP3 metalloreductase)
- PSRC1 (proline and serine rich coiled-coil 1)
- NR2F2 (nuclear receptor subfamily 2 group F member 2)
- RTN4RL2 (reticulon 4 receptor like 2)
- RAP1GAP (RAP1 GTPase activating protein)
- B2M (beta-2-microglobulin)
- SCARA3 (scavenger receptor class A member 3)
- PDP1 (pyruvate dehydrogenase phosphatase catalytic subunit 1)
- GABARAPL2 (GABA type A receptor associated protein like 2)
- PAM (peptidylglycine alpha-amidating monooxygenase)
- DIXDC1 (DIX domain containing 1)
- TMEM64 (transmembrane protein 64)
- CCND3 (cyclin D3)
- GMNN (geminin DNA replication inhibitor)
